# C8A

Organism: Homo sapiens
Source: Harmonizome dataset LINCS L1000 CMAP CRISPR Knockout Consensus Signatures
Set type: gene perturbation
Association: gene-gene associations by differential expression of gene A following perturbation of gene B
Measurement: gene expression by L1000 assay

complement component 8, alpha polypeptide. C8 is a component of the complement system and contains three polypeptides, alpha, beta and gamma. This gene encodes the alpha subunit of C8. C8 participates in the formation of the membrane attack complex (MAC). The MAC assembles on bacterial membranes to form a pore, permitting disruption of bacterial membrane organization. Mutations in this gene cause complement C8 alpha-gamma deficiency. [provided by RefSeq, Nov 2008] (NCBI Entrez Gene Database, 731)

Increased expression (247):
TIMM22, S100A9, CHAC1, METRN, CSTA, ALOX5, S100A8, LOXL1, EVI2A, TNFSF10, H1-2, LYZ, CXCL8, TM4SF1, MT1E, HDAC9, COG7, SERPINB2, MT1F, GSTM3, FST, IL1RN, H2AC6, SAT1, GPX1,
TSPO, CD9, G0S2, NUPR1, WSB1, CYP1B1, MT1G, WTAP, KLK11, PYCARD, HSPA1A, TPD52L1, COL5A2, GJA1, TYMP, CA2, MICAL2, MYRF, REG1A, NMU, APOC1, H2BC5, MT1X, LY96, TFPI2,
H2BC12, BTK, OAT, GPRC5A, RGS4, GSTP1, DNAJA3, NPY, HS2ST1, FCGR2B, LCN2, ABCC1, HK2, MUC5AC, STEAP1, ZNF652, ADO, ZNF91, NUDT9, ADIRF, FABP5, LGALS3, STK39, AKAP12, EIF5A,
NIBAN1, IRAG2, NQO1, PDCD10, DDIT3, CEBPG, MDK, CYBB, SH3GLB1, FN1, MT1H, KLK10, NCF2, VEGFC, IPO13, CFD, CAPG, GOLM1, PLOD2, AKR1B1, SOD2, CITED2, ZNF394, CD52, TPSAB1,
LY86, GOLT1B, TNFAIP8, BIK, SLPI, SIGLEC15, SPRR3, GUSBP3, MED28, ANXA4, RAB5IF, GCNT3, UBE2L6, GSDME, MT1M, PDLIM4, GALNT1, STC2, PITX1, HMOX1, MT1HL1, GATA6, PARP12, NXN, CHST15,
LYL1, FADS3, HSPA6, BTG2, TACSTD2, POLR2J2, H2BC9, PRSS3, HBD, ODC1, CDKN1A, IFIT3, TMBIM1, ARMCX3, MDFIC, LAMTOR3, PLAU, VAMP8, INHBA, KRT5, SAR1B, CKS2, CASP8, DHRS2, FXYD3,
LPAR6, ANXA1, BCL2A1, COG5, C1orf54, MAP1LC3B, TSPAN1, IFT20, DNALI1, LARP6, EIF2S3, CD48, BCL2L1, PRKAR2B, HCK, CCNG2, TP53TG1, ARTN, LOX, SCAND1, GPX2, CFB, ALDH1A3, CASP4, STXBP2,
PFDN5, SLC12A2, ZNF430, CD55, H2AC14, TNNT1, NME4, FTH1, SLC4A4, GLRX2, PF4, SOX9, BANK1, RSL1D1, BUD31, SLC1A3, CD69, CSRP3, TOB1, BLVRB, RGS10, NMB, CTNNB1, MNDA, SKAP2,
DEF8, GLUL, KRT17, ARHGEF2, SLC31A2, KRT6A, PI3, CLGN, MRPL11, SLC38A2, LRP8, CENPU, BLNK, CIB1, SLC2A6, CRNN, SPOP, TGFB1, PLTP, RSL24D1, LEF1, ERCC1, BTG1, USP3, PAX5,
GULP1, OAZ3, IGFBP2, GADD45A, RGS20, TREM2, NRGN, FGFBP1, PLAAT4, PPIF, LYRM4, RHOD, SNAP23, ACAT2, POLDIP2, PTGS2, ANXA2P2, LBH, TFF2, SLC36A1, NDUFB5, HBZ

Decreased expression (249):
SPRED2, XPO7, PTCH1, TUBB2B, TCTA, CXCL12, PLK1, FBXO11, SELENOP, MFHAS1, FGF13, SLIT2, HLA-DQA1, EDNRB, DLK1, FBLN5, ADGRF5, PLAT, NID1, CXCL14, MAP7, FNBP1, EXPH5, NFATC3, SPARC,
OLFM1, NES, SPRY2, KANK2, RNF167, SCAMP1, AGTR1, PCSK1, RGS5, TMEM176B, NFASC, LIMCH1, PER3, CALML5, PDZD2, TUBB4B, ANXA6, MGLL, NAV2, FABP1, ITM2C, WEE1, PCYOX1, COL4A3, BEX3,
NEBL, MATN2, ATP1A1, SLC27A2, ADGRG2, GAS2, PBX1, DHRS11, RBPMS, IMPA2, ITGA6, UBE2S, DMD, CIT, TMEM255A, MPPED2, ADH1B, NLGN4X, PODXL, ZDHHC11, DNAJB6, NUCKS1, ID4, LGR4, TNKS,
CDH1, DEPDC1, GSTA4, ENPP2, CLCA1, GSTT1, ICMT, TUBB2A, SPRY4, RBPJ, LAPTM4B, NCOR2, RFTN1, ADAMTSL3, GATM, RET, GRIA2, ECPAS, ADCY3, SCNN1A, PLPP3, TFAP2C, FZD10, RHOBTB3, DST,
SPRY1, CD302, PON3, NR1D2, COL15A1, TLR4, FMO2, PBX3, TXLNA, GSTA1, TIMM17B, FABP7, PCK1, SLC5A6, FCGBP, EFHD1, BCLAF1, PLP1, CYB5R2, ENO1, USP34, EGR3, TAF15, SSBP2, PER2,
TYRP1, ARG1, SF3B3, MLEC, PRDX2, PLEKHA5, SFRP1, COL3A1, KRT1, SLC47A1, SORL1, GPC3, TIMP3, FMO1, NOVA1, DCLK1, DACH1, GLG1, KLF9, MBOAT7, FAM169A, ACTN4, EPAS1, NCOA3, KRT2,
BTBD3, BHMT2, TAF9B, REEP1, PJA2, SNRPA, GRB14, ACP6, QPCT, UBR4, CYP39A1, CAPNS1, PAH, DSG1, EXOC5, LANCL1, TNS1, NELL2, SNX1, PSMD4, TBCD, TFPI, STK10, RUNX1T1, HEY2,
UFL1, A2M, FUS, UGT2B4, PTPRZ1, LDB2, KDR, NELL1, GNA11, AURKB, PDK3, VCP, TMEM176A, KRT20, TPX2, PPP2R1B, IGSF3, TBC1D4, TMEM38B, CYP3A4, EPB41L3, DYNLL1, SRPX, SUCLG2, FBLN2,
MPZL2, FASN, DIPK1A, CAPN6, RAPSN, NFAT5, BPHL, PRMT1, GNAQ, CDC14B, SORBS1, AKAP8, RAPGEF2, EPCAM, MEOX2, YES1, LORICRIN, OGDHL, NRN1, PCSK1N, SLC26A3, SLAMF7, TOX3, THY1, ABCG1,
CH25H, S100B, HNRNPA3, CYP4A11, INSM1, PDGFD, EDN3, TNC, SERPING1, ROCK2, MED14, MYH11, AMT, GCG, CDCA3, FGFR1, ALDOB, CFH, ASF1B, DCHS1, MAGEA12, PRKDC, TRMT5, UGT2B17

Link: https://ncbi.nlm.nih.gov/gene/731
